Organism: Homo sapiens
Source: CM4AI KOLF21J CRISPRi Gene Perturbation Atlas, Harmonizome

Up-regulated genes (54):
- CALHM6 (calcium homeostasis modulator family member 6)
- C5orf47 (chromosome 5 open reading frame 47)
- PLEKHN1 (pleckstrin homology domain containing N1)
- CC2D2B (coiled-coil and C2 domain containing 2B)
- OR3A2 (olfactory receptor family 3 subfamily A member 2)
- DNAH6 (dynein axonemal heavy chain 6)
- SALL4 (spalt like transcription factor 4)
- NETO1 (neuropilin and tolloid like 1)
- PTPRE (protein tyrosine phosphatase receptor type E)
- BLOC1S1 (biogenesis of lysosomal organelles complex 1 subunit 1)
- PNMA3 (PNMA family member 3)
- ELAVL3 (ELAV like RNA binding protein 3)
- FAM131B (family with sequence similarity 131 member B)
- CD28 (CD28 molecule)
- POU2AF3 (POU class 2 homeobox associating factor 3)
- DHRS7 (dehydrogenase/reductase 7)
- ITPKC (inositol-trisphosphate 3-kinase C)
- PHC2 (polyhomeotic homolog 2)
- ANKDD1B (ankyrin repeat and death domain containing 1B)
- TPT1 (tumor protein, translationally-controlled 1)
- GRIN1 (glutamate ionotropic receptor NMDA type subunit 1)
- ADRA1A (adrenoceptor alpha 1A)
- ZNF491 (zinc finger protein 491)
- MEI4 (meiotic double-stranded break formation protein 4)
- NUDT4B (nudix hydrolase 4B)
- APOBEC3H (apolipoprotein B mRNA editing enzyme catalytic subunit 3H)
- IL11 (interleukin 11)
- SPG21 (SPG21 abhydrolase domain containing, maspardin)
- ACKR3 (atypical chemokine receptor 3)
- F13A1 (coagulation factor XIII A chain)
- PADI4 (peptidyl arginine deiminase 4)
- ZNF142 (zinc finger protein 142)
- BST1 (bone marrow stromal cell antigen 1)
- LOC122539214 (Zinc finger protein LOC122539214)
- SLC25A45 (solute carrier family 25 member 45)
- CLEC4G (C-type lectin domain family 4 member G)
- LIN7B (lin-7 cell polarity scaffold B)
- SPAG6 (sperm associated antigen 6)
- RIPK2 (receptor interacting serine/threonine kinase 2)
- C10orf95 (chromosome 10 open reading frame 95)
- GHRL (ghrelin and obestatin prepropeptide)
- RBPJL (recombination signal binding protein for immunoglobulin kappa J region like)
- OXLD1 (oxidoreductase like domain containing 1)
- CNGA4 (cyclic nucleotide gated channel subunit alpha 4)
- PPP1R42 (protein phosphatase 1 regulatory subunit 42)
- SMURF2 (SMAD specific E3 ubiquitin protein ligase 2)
- OGDHL (oxoglutarate dehydrogenase L)
- LMNTD2 (lamin tail domain containing 2)
- UBE2B (ubiquitin conjugating enzyme E2 B)
- NUP214 (nucleoporin 214)
- AP1G2 (adaptor related protein complex 1 subunit gamma 2)
- ZSCAN22 (zinc finger and SCAN domain containing 22)
- HPS4 (HPS4 biogenesis of lysosomal organelles complex 3 subunit 2)
- MYO18B (myosin XVIIIB)

Silenced gene: RABGGTA
